Organism: Homo sapiens
Source: CM4AI KOLF21J CRISPRi Gene Perturbation Atlas, Harmonizome

Up-regulated genes (283):
C1QTNF9B, GRAP2, CD8A, HLA-DQB2, ABCC8, PIM1, GJC2, ALDH3A1, LRRC10B, WFDC6, TYR, CHRNA9, ARL2BP, H2AC6, RSPH3, ANGPTL3, TMPRSS4, B3GALT4, LOC114841035, GNGT2, PGR, TMEM271, PECAM1, PHEX, PLCXD1,
AIPL1, RSPH1, RPL37A, MUC4, TPPP3, BDKRB2, DPEP2, NR0B1, INSL6, ATOX1, GLYAT, PSMC3IP, GUCY2F, IGFBPL1, CLEC20A, ARL17B, TCF23, SYNE1, EBI3, GK3, ZNF503, HTR6, LRRC38, CLEC10A, SLC22A24,
TMEM176A, ZFP92, ADGRD1, SSMEM1, FAM3B, KIAA1217, KLK11, C10orf67, ZACN, XPO4, TBCE, MON1A, TGM7, RPS3, PRR35, HCAR1, FLOT1, PITX2, CELA3B, SLC26A1, PPP1R3A, H4C16, IER5L, CPEB4, FKBP8,
PIGF, KDM2B, CFAP65, FAM131C, RAB44, SALL3, EPC2, DEPP1, CMTM5, ADCY2, BIRC6, ORM1, GRXCR2, NUDT18, RUSC1, SEMA4F, CD80, TARS1, KLHL3, SH3TC1, ZNF823, PLCG2, CFAP276, SAA1, DUOX2,
OR9Q1, GPRC6A, KCNT1, POM121C, ZMYND15, EEF1G, ETV6, PDE6B, IFNL4, TSSK4, GRAPL, KHDC1L, DHH, EMP1, GCNT2, GAL, PGAM4, GRID1, CATSPER3, WNT16, PEAK3, GPX6, CPSF4, CCDC188, GHRH,
AMHR2, NOL11, MB, BTNL2, ARHGEF38, PABPC1L2B, NCMAP, NLRP10, ST6GALNAC2, CRYAA, NOG, ZNF479, ZNF541, OR14J1, RNF113B, DNAAF19, ZNF684, CLEC11A, EFCAB9, ASB17, PHKA2, ART1, NAT16, POU3F3, PEX39,
CPNE9, FANCL, FAM199X, ZMYM2, SOSTDC1, PGM5, STOML3, PCDH8, SPHK1, IDNK, CFB, WNK4, DNAI1, GSC2, GPR26, ERAS, HEMGN, LONRF3, CHRNB3, FOXL2, MBP, GOLGA8M, PASD1, CALHM5, LGALS4,
KRT17, MED1, MLC1, TAFA5, SEPTIN2, PCDHGA3, CIBAR2, SOCS1, ABHD1, PXT1, POLG2, APP, MPL, EFCAB12, FCGR3B, SMIM35, SOAT2, FBXO39, VAV1, GBP6, DMRTC1B, ZNHIT2, SPECC1, MAP3K10, CPD,
SNAP25, GPD1, ZNF41, LCT, PNMA6F, SPRY2, DUSP29, SERPINB11, LAIR1, MILR1, IFITM5, POU5F2, PTPRO, HIBCH, TRAF7, MAP1B, DMRT3, UBE2A, BRINP1, BPI, BEND4, PRDM6, MYOCOS, CLDN14, NKX2-5,
TRPV5, TAS2R50, RINT1, MAGEA10, LIPE, MAP1LC3C, CNOT10, DCAF12L2, LIX1, FXYD3, FAM110B, PDPR, PTP4A1, CCDC198, MYF6, PRSS1, SEMA3E, ACP7, RNF220, PSCA, VCX3A, CABCOCO1, NPPC, CLPSL1, CLDN12,
GZF1, LOC102724877, SPINK1, CD109, LY6K, EDN2, THSD1, CDKN1A, SIGLEC1, MPP4, B4GALT1, OR52I2, ROS1, ATOH1, ATP1A4, PDZD2, SLC4A1, NKAPL, WNT7A, MS4A5, ATG7, PP2D1, SUSD2, NSL1, FRK,
SAG, SERPINA12, SYNGR2, SLC46A2, RHEX, TBC1D26, CD300E, ASB4

Silenced gene: FAM193A
